Organism: Homo sapiens
Source: Enrichr library Disease Perturbations from GEO
Set type: genes differentially expressed in disease samples or models against controls
Resource: http://www.ncbi.nlm.nih.gov/geo/

Up-regulated or higher (289):
ABCA13, ABCB4, ABLIM3, ACRV1, ADAM8, ADAMTS18, ADCY10, ADGRG6, AFP, AHR, ALDH1A1, ALOX5AP, ALX3, ANKRD2, ANKRD22, ARAP2, AREG, ARHGDIB, ARL14, ARRDC4, ARSI, ASB2, ATP10D, BACH2, BCL2,
BCO2, BDKRB2, BDNF, BIK, BIRC3, BNC1, C1QL2, C2orf15, C4BPB, C5, CAPNS2, CARINH, CASP4, CASP5, CCBE1, CD36, CD74, CDH5, CDKN2A, CEBPD, CELF6, CFAP70, CFTR, CGA, CHI3L2,
CLDN1, CLSTN2, CNR1, CNTN6, COL12A1, COXFA4L3, CPE, CPVL, CROT, CRYBG2, CRYGC, CRYGN, CSF1R, CSF2RA, CST6, CUZD1, CXCL16, CXCL2, CYP1A1, CYP26B1, DAPP1, DCLK2, DCN, DDX60, DEFB1,
DHRS3, DNAI4, DOP1B, DYNLRB2, ELF3, ELMOD1, ELOVL7, EMX2OS, ENPEP, EPAS1, ERICH5, ERP27, ETHE1, EXPH5, EYA1, FAM110C, FAS, FBXO32, FOXA1, FRY, FTCDNL1, G0S2, GABRG3, GABRP, GBP1,
GBP3, GDF6, GFRA1, GLIS3, GLRB, GPC5, GPR87, GPRC5A, GRHL1, GSDME, GUCY1A1, GUCY1A2, HOXA4, HSBP1L1, HSD3B1, HSPA6, ICAM1, IFIH1, IGF1, IGFBP3, INHBA, INPP5D, IRF6, ISX, ITGB6,
KANK4, KATNBL1, KCNE5, KCNIP4, KCNJ15, KCNN4, KLF9, KLHDC7B, KLRC2, KLRC4, KRT7, KRTAP2-3, LAMP3, LETR1, LINC00578, LINC01088, LINC01186, LMOD1, LOC100126784, LOC100131053, LOC100505978, LOC283454, LPCAT2, LRP2, LRRC37A3,
LRRC4, LTB, LUM, LUZP2, LY96, MAB21L4, MAG, MAP2, MAP3K5, MARCO, MCOLN2, MCTP1, MELTF, MEOX1, MET, MFSD6, MFSD6L, MGLL, MOXD1, MUC15, MVP, MYF6, NCF2, NCOA7, NEURL3,
NIBAN1, NKX3-1, NLRP3, NOL4, NOXA1, NPY2R, NR2F2, NR2F2-AS1, NR3C2, NSG1, NTN4, ODAPH, OLR1, OXTR, P2RY6, PAK6, PAK6-AS1, PDE1A, PER2, PGCKA1, PIP5K1B, PLCXD3, PLEKHG1, PPP1R1C, PRICKLE2,
PRR15, PSG8, PSMB9, PTGES, PTN, PTX3, PWWP3B, PXDNL, RARB, RARRES1, RASSF4, RBP2, RETREG1, RFX6, RGS18, RGS20, RIPK3, RIPOR2, S100A16, S100A6, S100P, SAA1, SCEL, SCIN, SDSL,
SEMA3C, SEMA3D, SERPINB7, SFRP1, SFTA1P, SHISA2, SIGLEC6, SLC16A6, SLC16A9, SLC18A3, SLC22A5, SLC26A4, SLC27A2, SLC27A6, SLC41A2, SLC44A3, SLC6A4, SLC7A4, SMOC2, SNTB1, SPINK1, SPOCK2, SPP1, SPX, SQOR,
SQSTM1, STMN2, STMND1, STS, SV2B, SYBU, TAC1, TAC3, TACSTD2, TAP1, TCIM, TFAP2B, TFPI2, TGFB2, TGM1, THSD7A, TMEM144, TMEM217, TMEM40, TMEM71, TNFSF15, TPD52L1, TRIM55, TRPV6, TTR,
TXK, UBD, UBL4B, VGLL1, VSIR, VTCN1, WNK4, WNT10A, WNT2, XAGE2, XK, XKR4, ZBED2, ZFHX4

Down-regulated or lower (311):
RBFOX1, PPFIA3, HOXA11, HGF, WNT8A, PCSK1, PLA2G3, PCDH8, RHOH, SEMA5B, SEMG1, EGFLAM, VSNL1, BCL6B, DLL3, NTS, NODAL, FLT1, SST, ADORA1, ZIC3, COLEC11, NHS, AMIGO2, TUNAR,
KLKB1, CRHBP, VRTN, TMEM132C, PRAC1, HSPA12B, ISM1, MEIOB, RBFOX3, DYDC2, ZNF683, CALB1, FGF19, B3GAT1, PLPP7, SYNDIG1, HOXD10, PLA2G2A, ACOX2, CER1, SCD, CFAP95, ECSCR, TNS4, LINC00479,
TSPEAR, TTN, CRIPTO, CD70, LMNB1, HOXD13, QRFPR, EBF3, LHX2, SLC39A2, ALDH1A2, TERT, SOST, HAS2, PCOLCE2, RGS2, ST6GALNAC5, CLEC4D, FAM120A2P, NPR1, HDC, CSMD1, RCSD1, TRPV2, PAQR9,
TRG-AS1, IRAK3, CNTFR, LINC00937, HP, RFPL2, ASB5, TCL1A, SPATA13, CCR7, ARSL, MYBPH, PTPRZ1, IDI1, AQP1, SYNM, SYT4, LIPG, ARHGEF25, PALD1, SALL3, CNMD, HEYL, DES, HS3ST3A1,
TMEM204, KRT16, FGF8, SQLE, SLPI, TM4SF1, PCSK9, IL17B, DTWD2, LOC101926913, ERVH-4, SPINK2, TTC29, CCL26, LRP4, CBLN1, C1orf94, MIAT, LGI1, GAD1, CSPG4, DPPA2, CRYBB1, CXCR4, OLFM1,
BCL2L14, LCK, CHST6, DNMT3L, BTK, HOXD11, EGR4, GDF3, CCDC141, RSPO3, SMIM24, AKAP4, CGREF1, CNIH3, CAMKV, ADD2, ENTPD3, TESC, CACNA2D2, ATP1A2, ECEL1, TMPRSS11E, PTGS1, KCNK17, CPA2,
SCARA5, CST1, USP18, RPRML, HBG1, TNFRSF8, LGR5, SPRY4, MYL10, TBX4, ST8SIA1, LOC100506699, SHOX2, EGLN3, GATA4, ANXA2R, PCED1B, COCH, SALL1, SPON1, POU5F1P3, MFAP4, XG, GDA, TRH,
ASIC1, LRP8, PRRX2, TAFA4, MYH2, OCA2, BARX1, GKN2, BMP2, ZAP70, PKNOX2, LEFTY2, NELL2, GABRB3, HOXA10, TRPA1, UGT2B11, C10orf126, HPR, MMP1, JAKMIP1, GPR83, HOXA13, PCDH10, MIXL1,
CD19, SFRP2, POU5F1P4, TMEM100, NCR1, ACSBG1, LOC100505570, COXFA4L2, FOXQ1, WNT3A, AIF1, SLC13A5, DNM3OS, LIX1, KDR, TMEM154, SOX2, C11orf96, HOXA11-AS, DCLK1, HMGCS1, PMP22, DEFB104B, PPM1N, POU5F1,
CMKLR1, GSC, SP5, DHCR24, GAL, SYNPR, DUSP13B, LZTS1, SLC47A1, PYCARD, INSIG1, SLC2A4, ANKRD55, HHIPL2, VENTX, RSPO2, NPY, EOMES, ACAT2, NPTX2, FOXF2, CSRP3, TAGLN3, KIAA0485, FOXF1,
PREX1, GRP, SLN, TNNI3, ATP8B3, HOXB9, TNFAIP6, DKK1, LEMD1, TMEM229A, HSPB3, CLEC1B, RUNX3, CLEC12B, LEFTY1, HMX1, PALM3, CDHR1, PNPLA3, APLNR, DEFA6, KIF25-AS1, TNNT1, LAMC3, MGC12916,
P2RY1, CCDC3, ERBB4, CD48, CPNE9, WFDC1, NANOG, APOBEC3G, CPED1, COL6A1, SNAI1, CD1D, PROK2, GLB1L3, PLP1, NFIA, SHISA6, MB, ADRA2C, TLR4, HEY2, PPP1R17, AJAP1, GLIS1, IGSF21,
TEK, TULP2, MESP1, ATP12A, SP8, ACVRL1, HOTTIP, PPFIA4, CRIPTO3, LOC286382, CA12

Gene list: schizophrenia DOID-5419 human GSE62105 sample 547
Study: GSE62105
